# Phenytoin-46 mg/kg in Water-Rat-Heart-3d

Organism: Rattus norvegicus
Source: Enrichr library DrugMatrix
Set type: genes differentially expressed in rat or human cells and tissues after a compound
Resource: https://ntp.niehs.nih.gov/drugmatrix/

Up-regulated or higher (308):
Acly, Acta2, Adprhl1, Akt1, Akt2, Alas1, Aldoc, Amfr, Ankrd10, Anp32e, Anxa1, Anxa5, Aoc3, Apoe, Apol9a, Arhgap18, Arl6ip5, Atp5f1a, Atp5f1c, Atp5mc1, Atp5mf, Bag6, Bckdhb, Bola1, Brd7,
Bri3, Btg2, Bzw2, Calm2, Camk2n1, Casq2, Cav1, Ccdc80, Ccn2, Cct2, Cdipt, Cdv3l1, Cfl1, Chchd3, Chkb, Chrac1, Churc1, Cidea, Clta, Cltc, Clu, Cnn1, Col1a1, Col4a1, Col4a5,
Col5a3, Col6a1, Cox17, Cox5a, Cox6a2, Cox7a2l, Cox7b, Cox8b, Cpt1b, Cpt2, Cryab, Cs, Csrp1, Csrp3, Ctbp1, Ctsh, Cycs, Dazap1, Dcxr, Ddit4l, Decr1, Dennd5a, Depp1, Dhrs7, Dph3,
Dstn, Dusp5, Dynll1, Dyrk2, Edf1, Eef1g, Egr1, Ehd1, Ehd2, Eif3h, Eln, Esd, Etfb, Exosc4, Fabp4, Fam111a, Fam162a, Fam89b, Fasn, Fbln5, Fem1b, Fgl2, Flna, Fmc1, Fos,
G0s2, Gabarap, Gask1b, Gclm, Gdi2, Gja1, Glrx3, Glul, Gnb1, Grpel1, H1f0, H2az2, Hadh, Hcfc1r1, Hdac5, Hhatl, Hmgb1, Hmgn1, Hnrnpk, Hspa8, Hspb7, Hspb8, Hspe1, Id3, Ier2,
Igfbp5, Ilk, Irak1, Irf2bpl, Itm2c, Jun, Junb, Kank1, Kdelr1, Kdelr2, Klf4, Lamb2, Lamp1, Ldaf1, Ldhal1, Llph-ps1, LOC100125365, LOC100910973, LOC685548, Lsp1, Ltap1, Luc7l2, Mgat4b, Mgp, Micos10,
Mif, Mmp15, Mpst, Mrpl18, Mrpl27, Mtss1, Mxd4, Myh11, Myh9, Ndfip1, Ndufa3, Ndufb10, Ndufb5, Ndufb7, Ndufs6, Ndufv2, Nexn, Cbfb, Nme2, Nnt, Nop10, Npc2, Npepl1, Npm1, Nrbp2,
Nrep, Nudt3, Nudt4, Nudt7, Os9, P4hb, Pccb, Pdlim1, Plaat3, Plcg1, Plec, Plpp7, Plxnd1, Pnrc1, Poglut3, Polr2f, Pon2, Postn, Ppp1cb, Ppp2ca, Prdx1, Prkar1a, Prph, Prr14, Psma4,
Psmb4, Psmb7, Psmd12, Psmd2, Psme4, Ptcd3, Ptgfrn, Pts, Qki, Raly, Ran, Rbbp7, Rbm39, Rdh14, Rfc1, Rgs2, Rnaset2, Rnf7, Rnpep, Rpl10a, Rpl12, Rpl23, Rpl29, Rpl32, Rpl35a,
Rpl39, Rpl6, Rps15, Rps17, Rps19, Rps3a, Rps6, Rps7-ps20, Rpsa, Rrad, Rtl8a, Rxrg, S100a4, Scn1b, Scn7a, Sdhd, Selenow, Sgcb, Slain2, Slc25a4, Slc2a4, Slc38a2, Slc4a3, Sln, Smpd1,
Snn, Snrpel1, Sod1, Son, Sparc, Sparcl1, Spink8, Spop, Srsf5, Stard10, Stmn1, Sytl2, Tagln, Tagln2, Tceal9, Tcp11l2, Tgfb3, Tgoln2, Tjp1, Tmed2, Tmed9, Tmem256, Tnfsf12, Tns1, Tpm1,
Tpm2, Tppp3, Tpt1, Tram1, Trim28, Trim35, Trpm7, Txlnb, Txn1, Txndc12, Txndc15, Txnip, Ubqln4, Ubr5, Ucp1, Uqcrh, Usf2, Vdac2, Vegfb, Vim, Vkorc1, Vps13b, Vwf, Wdr13, Wls,
Wsb2, Ybx1, Ywhah, Zc3h15-ps3, Zfp142, Zfp36, Zfp36l1, Zfp638

Down-regulated or lower (292):
Abra, Abtb2, Acaa2, Acadl, Acadm, Acadvl, Acox1, Acta1, Actn2, Adora3, Akr1b1, Alpk3, Ankmy2, Ankrd9, Ap1s2, Ap2m1, Apoo, Araf, Arid2, Asic3, Atp1b1, Atp2b1, Atp5f1d, Atp5mc2, Atp5mc3,
Atp5pb, Atp6v1c1, Baat, Babam2, Baiap2, Banf1, Bhlhe41, Bles03, Bpnt1, Bsg, C18h18orf32, C1qbp, C20h6orf136, Ca14, Camk2g, Capn15, Card19, Cavin1, Cavin3, Ccnd2, Ccng1, Cd36, Cd63, Cd74, Cdc42,
Cdk11bl1, Cep19, Chst10, Ciapin1, Cisd1, Ckm, Clns1a, Clpx, Coa5, Cops6, Cops9, Coq7, Cox10, Cox14, Cpd, Csde1, Cul3, Cxcl11, Dab2ip, Dapk1, Dcn, Ddx50, Ddx6, Dmac1, Dnajc15,
Dnpep, Doc2g, Dock9, Dram2, Dsp, Dusp2, Dusp7, Dync1i2, Echs1, Eef1b2, Efr3a, Eif5, Emc6, Ephx2, Faap24, Fcf1, Fhl2, Fibp, Foxa3, Fundc1, Gadd45a, Gbe1, Gda, Gfm1, Ghdc,
Glod5, Gpc1, Gpx3, Gsta2, Gstp1, Hadhb, Hbs1l, Herpud1, Hibadh, Hikeshi, Hmga2, Hnrnph3, Hprt1, Hrg, Hspa5, Hspb6, Ibsp, Idh3g, Immt, Inhbe, Isg20l1, Ivns1abp, Jup, Kansl2, Kat2b,
Kcna2, Kcnt1, Kgd4, Klf9, Kmt2b, Lage3, Lamtor1, Laptm4b, Ldha, Ldhb, Lias, Lman1, Lmcd1, LOC690109, Lypla2, Macrod1, Mbd3, Mcee, Mdh1, Mdh2, Me1, Med1, Mgat3, Mllt6, Mmgt2,
Mrfap1, Mrpl17, Mrpl28, Mrpl42, Mrps12, Mrps16, Mrps18b, Mrps23, Mrps24, Mrps33, Mrps35, Mrps5, Mrps7, Mrps9, Msl2, Mtmr2, Mybpc3, Mylk3, Mypn, Napa, Ndufa10l1, Ndufaf8, Ndufb11, Ndufb8, Ndufs7,
Nedd4, Nipsnap1, Nlgn2, Nptxr, Ola1, Pabir1, Palm2akap2, Papss1, Pcca, Pcmtd2, Pcsk6, Pdk1, Pdk2, Pdk4, Pdp1, Pecr, Penk, Perp, Pgam1, Pgap6, Phb2, Phldb1, Pitpnb, Pkig, Pklr,
Plbd1, Plpp3, Pmpca, Pmvk, Pnpla2, Pola2, Popdc1, Popdc2, Ppa1, Ppp1r3c, Ppp3ca, Ppp4r3a, Psma1, Psma6, Psmc5, Psmd11, Psme1, Ptpn11, Pttg1ip, Rai14, Ramp2, Rapgef5, Rbpms2, Rere, Retsat,
Rgs5, Rheb, Rhot1, Rnf10, Rnf114, Rrp7a, RT1-Da, S100a16, Sars1, Scn4a, Sdcbp, Sdhb, Sec31a, Serf2, Sert1, Slc16a1, Slc25a3, Slc35f5, Smad5, Sms, Snrnp27, Snw1, Sorbs1, Sorbs2, Sptbn1,
Suclg1, Dst, Swi5, Sypl1, Tacr1, Taldo1, Tcea3, Tdrd7, Timm17a, Timm23, Timp4, Tle5, Tmem147, Tmem38a, Tmem80, Tnf, Tnfrsf12a, Tnni3, Tpd52l1, Trex1, Trim72, Trnt1, Tsc22d4, Tspan3, Ttc1,
Ttn, Tubb4b, Ube2b, Ube2g1, Ube2j2, Ube2z, Ubl3, Ugp2, Uqcrc2, Usp2, Usp28, Vps51, Xirp1, Ybx3, Ywhag, Zeb1, Zfand6
